CPC019 HT29 6H-BRD-K00007652-10.0
Homo sapiens, Enrichr library LINCS L1000 Chem Pert

Set type: genes differentially expressed after treatment with a drug or compound
Resource: https://clue.io/

Up-regulated or higher (59):
- AK2 (adenylate kinase 2)
- AKT3 (AKT serine/threonine kinase 3)
- ALG12 (ALG12 alpha-1,6-mannosyltransferase)
- APMAP (adipocyte plasma membrane associated protein)
- APOE (apolipoprotein E)
- ARRB2 (arrestin beta 2)
- ATRAID (all-trans retinoic acid induced differentiation factor)
- BAP1 (BRCA1 associated deubiquitinase 1)
- BCL2L10 (BCL2 like 10)
- BHLHE40 (basic helix-loop-helix family member e40)
- C2 (complement C2)
- CA14 (carbonic anhydrase 14)
- CALM1 (calmodulin 1)
- CAPN6 (calpain 6)
- CAPZA2 (capping actin protein of muscle Z-line subunit alpha 2)
- CBFA2T2 (CBFA2/RUNX1 partner transcriptional co-repressor 2)
- CCHCR1 (coiled-coil alpha-helical rod protein 1)
- CCL17 (C-C motif chemokine ligand 17)
- CCL19 (C-C motif chemokine ligand 19)
- CCR9 (C-C motif chemokine receptor 9)
- CEBPD (CCAAT enhancer binding protein delta)
- CEP131 (centrosomal protein 131)
- CLPX (caseinolytic mitochondrial matrix peptidase chaperone subunit X)
- COL19A1 (collagen type XIX alpha 1 chain)
- CREB1 (cAMP responsive element binding protein 1)
- CYP51A1 (cytochrome P450 family 51 subfamily A member 1)
- DECR2 (2,4-dienoyl-CoA reductase 2)
- DEPDC5 (DEP domain containing 5, GATOR1 subcomplex subunit)
- DNAI2 (dynein axonemal intermediate chain 2)
- DNAJC22 (DnaJ heat shock protein family (Hsp40) member C22)
- DSG2 (desmoglein 2)
- EEF1D (eukaryotic translation elongation factor 1 delta)
- EZH2 (enhancer of zeste 2 polycomb repressive complex 2 subunit)
- FOXC2 (forkhead box C2)
- GNB2 (G protein subunit beta 2)
- GP2 (glycoprotein 2)
- HCG4 (HLA complex group 4)
- HCN2 (hyperpolarization activated cyclic nucleotide gated potassium and sodium channel 2)
- IKBKB (inhibitor of nuclear factor kappa B kinase subunit beta)
- IKBKE (inhibitor of nuclear factor kappa B kinase subunit epsilon)
- ITCH (itchy E3 ubiquitin protein ligase)
- MNAT1 (MNAT1 component of CDK activating kinase)
- NALF2 (NALCN channel auxiliary factor 2)
- NFATC3 (nuclear factor of activated T cells 3)
- P4HTM (prolyl 4-hydroxylase, transmembrane)
- PDHX (pyruvate dehydrogenase complex component X)
- PIGB (phosphatidylinositol glycan anchor biosynthesis class B)
- RAD51C (RAD51 paralog C)
- RBMX (RNA binding motif protein X-linked)
- RFC5 (replication factor C subunit 5)
- RNH1 (ribonuclease/angiogenin inhibitor 1)
- SH3BP5 (SH3 domain binding protein 5)
- SORBS3 (sorbin and SH3 domain containing 3)
- TBXA2R (thromboxane A2 receptor)
- TCERG1 (transcription elongation regulator 1)
- TMCC1 (transmembrane and coiled-coil domain family 1)
- TOP2A (DNA topoisomerase II alpha)
- TSC22D3 (TSC22 domain family member 3)
- TSPAN3 (tetraspanin 3)

Down-regulated or lower (34):
AKAP9 CACNA1G CUL9 FASTKD5 HMOX1 ITGB5 KAZN KCNK5 L1CAM MAPKAPK2 NPEPL1 NR0B1 NR0B2 NTRK2 OXA1L PKLR PLSCR2 PLXNA1 PRX RECK REEP4 RFX1 RNASEH2A RPA1 RPL18
RREB1 SERPINB13 SLC29A1 SRC TMEM161A YME1L1 ZNF821 ZNF83 ZNF862
